Organism: Homo sapiens
Source: Enrichr library LINCS L1000 Chem Pert
Set type: genes differentially expressed after treatment with a drug or compound
Resource: https://clue.io/

Up-regulated or higher (31):
AASS, ADCY2, ADH5, AHNAK, AKT1, ANO10, AP1M2, APC2, APOE, BIRC2, CLEC4M, DCAF11, EIF3M, EPOR, FLJ42627, FOXC2, GHR, GRN, GUCY1B1, HNRNPL, HOXA11, ITCH, KIR2DS5, KLHL21, NKAPD1,
PMPCA, RETREG2, TAF4, TCP11L1, TLCD3A, XK

Down-regulated or lower (23):
CARMIL1, SULT1E1, AMDHD2, ECEL1, CAPRIN1, ATF1, OXA1L, DDX3X, DDX19A, CYP2D6, ST7, LSR, MAPKAPK2, BAZ2A, NRG1, BAHCC1, OGT, ACTB, HNRNPH3, INHBE, CDK10, BABAM2, CNOT7

Gene list: CPC010 PC3 6H-BRD-A61825514-10.0
